Organism: Homo sapiens
Source: Harmonizome dataset Tahoe Therapeutics Tahoe 100M Perturbation Atlas
Set type: drug perturbation
Association: gene-drug perturbation associations by differential expression of gene following drug perturbation
Measurement: gene expression by RNA-seq

Increased expression (100):
TM4SF1, MT2A, IER3, TPT1, ZFAND3, HNRNPH1, CXCL8, SAMD4A, SIPA1L1, CAVIN1, AKAP12, NFAT5, PITPNC1, ANKRD11, KDM3A, EIF3A, ROBO2, RPLP1, HSPA8, NIPBL, PLOD2, SMOC1, GOLGA4, CFLAR, HIVEP2,
RPL13A, MAP4K5, RPS29, LAMC2, GOLGB1, GBE1, ZEB1, DOCK5, ANKRD12, ITSN2, CYTH1, RPL37A, TFPI, RPL31, CTNND1, PTPRM, PHLDB2, BCAR3, ACTG1, TAX1BP1, TERF2IP, ABTB2, DNAJC5, RB1CC1, AKAP9,
HLA-B, TRIO, MAPK8, ABL2, TBC1D22A, MNAT1, RPS3, RBM25, MYO1E, UBAP2L, EGFR, RPL34, RPL38, MACF1, MYH9, EIF1, APP, HNRNPU, ATXN1, NUDT21, RPS8, PPP1R15A, TANC2, B2M, PRRC2C,
SCAF8, SLC38A1, HLA-C, DSCAM, RBM39, ITFG1, AGAP1, SOS2, RPL23, CDCP1, TTC3, EIF2AK3, COPA, RABGEF1, AHNAK2, ARFGEF2, TRPC4AP, SH3KBP1, FAM107B, TIMP1, VPS13B, YTHDC1, WAC, SOD2, ZSWIM6

Decreased expression (100):
- GAPDH (glyceraldehyde-3-phosphate dehydrogenase)
- HSP90AA1 (heat shock protein 90 alpha family class A member 1)
- PABPC1 (poly(A) binding protein cytoplasmic 1)
- VIM (vimentin)
- FTL (ferritin light chain)
- TMSB10 (thymosin beta 10)
- TXNRD1 (thioredoxin reductase 1)
- NQO1 (NAD(P)H quinone dehydrogenase 1)
- PFN1 (profilin 1)
- MAP1LC3B (microtubule associated protein 1 light chain 3 beta)
- CITED2 (Cbp/p300 interacting transactivator with ED-rich tail 2)
- RPLP0 (ribosomal protein lateral stalk subunit P0)
- HMGA1 (high mobility group AT-hook 1)
- HSP90AB1 (heat shock protein 90 alpha family class B member 1)
- FGB (fibrinogen beta chain)
- TOP2A (DNA topoisomerase II alpha)
- GPRC5A (G protein-coupled receptor class C group 5 member A)
- PKM (pyruvate kinase M1/2)
- SLC2A3 (solute carrier family 2 member 3)
- TAGLN2 (transgelin 2)
- TFPI2 (tissue factor pathway inhibitor 2)
- PDIA6 (protein disulfide isomerase family A member 6)
- POTEF (POTE ankyrin domain family member F)
- ATP5F1B (ATP synthase F1 subunit beta)
- MBNL1 (muscleblind like splicing regulator 1)
- RTN4 (reticulon 4)
- NUCKS1 (nuclear casein kinase and cyclin dependent kinase substrate 1)
- ERO1A (endoplasmic reticulum oxidoreductase 1 alpha)
- PM20D1 (peptidase M20 domain containing 1)
- S100A6 (S100 calcium binding protein A6)
- PCBP2 (poly(rC) binding protein 2)
- LANCL1 (LanC like glutathione S-transferase 1)
- PDIA3 (protein disulfide isomerase family A member 3)
- YBX1 (Y-box binding protein 1)
- LDHB (lactate dehydrogenase B)
- EDIL3 (EGF like and discoidin domains 3)
- MCL1 (MCL1 apoptosis regulator, BCL2 family member)
- PHLDA1 (pleckstrin homology like domain family A member 1)
- PRKDC (protein kinase, DNA-activated, catalytic subunit)
- ANXA2 (annexin A2)
- TPM3 (tropomyosin 3)
- LDHA (lactate dehydrogenase A)
- PAWR (pro-apoptotic WT1 regulator)
- FGG (fibrinogen gamma chain)
- CYB5B (cytochrome b5 type B)
- BNIP3L (BCL2 interacting protein 3 like)
- YWHAZ (tyrosine 3-monooxygenase/tryptophan 5-monooxygenase activation protein zeta)
- LRPPRC (leucine rich pentatricopeptide repeat containing)
- AHR (aryl hydrocarbon receptor)
- RPL19 (ribosomal protein L19)
- ERBIN (erbb2 interacting protein)
- HSPD1 (heat shock protein family D (Hsp60) member 1)
- TMEM123 (transmembrane protein 123)
- RHOA (ras homolog family member A)
- SLC38A2 (solute carrier family 38 member 2)
- PA2G4 (proliferation-associated 2G4)
- LGALS1 (galectin 1)
- PRR16 (proline rich 16)
- PPDPF (pancreatic progenitor cell differentiation and proliferation factor)
- PTP4A1 (protein tyrosine phosphatase 4A1)
- BIRC3 (baculoviral IAP repeat containing 3)
- ADGRG6 (adhesion G protein-coupled receptor G6)
- BMPR1B (bone morphogenetic protein receptor type 1B)
- HSPA5 (heat shock protein family A (Hsp70) member 5)
- PLS3 (plastin 3)
- TPX2 (TPX2 microtubule nucleation factor)
- APLP2 (amyloid beta precursor like protein 2)
- SLC25A6 (solute carrier family 25 member 6)
- MTHFD2 (methylenetetrahydrofolate dehydrogenase (NADP+ dependent) 2, methenyltetrahydrofolate cyclohydrolase)
- AP2B1 (adaptor related protein complex 2 subunit beta 1)
- TIPARP (TCDD inducible poly(ADP-ribose) polymerase)
- PPP3CA (protein phosphatase 3 catalytic subunit alpha)
- CCT2 (chaperonin containing TCP1 subunit 2)
- ACLY (ATP citrate lyase)
- SRGN (serglycin)
- NFIA (nuclear factor I A)
- ANKRD28 (ankyrin repeat domain 28)
- CRIM1 (cysteine rich transmembrane BMP regulator 1)
- ENAH (ENAH actin regulator)
- ECT2 (epithelial cell transforming 2)
- FOSB (FosB proto-oncogene, AP-1 transcription factor subunit)
- HMGCS1 (3-hydroxy-3-methylglutaryl-CoA synthase 1)
- UBC (ubiquitin C)
- RPS5 (ribosomal protein S5)
- SERBP1 (SERPINE1 mRNA binding protein 1)
- TUBB (tubulin beta class I)
- ADAM9 (ADAM metallopeptidase domain 9)
- MYADM (myeloid associated differentiation marker)
- RERE (arginine-glutamic acid dipeptide repeats)
- EFNA5 (ephrin A5)
- PSMA7 (proteasome 20S subunit alpha 7)
- CCT3 (chaperonin containing TCP1 subunit 3)
- FTH1 (ferritin heavy chain 1)
- TUBA1B (tubulin alpha 1b)
- CDK2AP2 (cyclin dependent kinase 2 associated protein 2)
- VEZT (vezatin, adherens junctions transmembrane protein)
- ASTN2 (astrotactin 2)
- WBP11 (WW domain binding protein 11)
- CHN1 (chimerin 1)
- MAP3K2 (mitogen-activated protein kinase kinase kinase 2)

Set: Relugolix_NCI-H2030
Relugolix perturbation in NCI-H2030 cell line (Tahoe Therapeutics)
